CPC006 HT115 6H-t5345967-160.0
Homo sapiens, Enrichr library LINCS L1000 Chem Pert

Set type: genes differentially expressed after treatment with a drug or compound
Resource: https://clue.io/

Up-regulated or higher (105):
RRAGA CADM4 ARL2BP CIB2 IPO7 ZNF451 FAM234B MPC2 EIF5B NQO2 IGFBP6 ATAD2 CXCR4 SERPINB3 LMO4 GJB5 ATXN2L ALOX5AP CTSS COCH CDH6 SEMA3B B4GALT7 KRT10 CR2
B9D2 OGFRL1 APC2 LOC644450 COG2 PLS3 UGCG OR7E47P PLXNA1 MACROH2A1 AGXT CSGALNACT2 PLXDC1 HEY1 CALU BRAP PEX5 AURKA IL13RA1 NRIP3 ASB8 MAP2K3 LHX2 MARS1 CPNE3
MYO10 BABAM2 WDR7 NRIP2 BLVRA BCLAF1 MLLT10 MCOLN1 ISG20 POU3F2 CTSZ DOCK6 LOC92249 GORASP2 AFF1 EMC7 LDHC ST3GAL5 ID3 LOC81691 AGTR2 DR1 VIPAS39 DCTD ATF7IP
NUCB2 NPAS2 PPP2R5A MTMR1 NPR2 ACOX1 DUSP11 NOX4 PLP1 BCL7B CD53 DNAL4 ADGRL4 SOX4 MYL4 BACE1 B3GALT1 BAZ2A APOE KAT6B CCNF HNRNPM ID4 HEG1 USP6NL
ZKSCAN5 LSM14A NFX1 GGCX CYP3A43

Down-regulated or lower (76):
AAK1 ABCC8 ADM AK2 ANXA7 AOX1 APEH ARID4B ARMH3 ASPN ATF6 B4GALT3 BCL6 BMP4 BMP7 C2 CACNA1C CARD10 CASP10 CCNB1 CCR3 CD320 CD63 CDC25B CDC40
CDH3 CDV3 CHN2 CHRNG CLDN18 CLN5 CNOT8 CYLD DDIT4 DNMT3A DOCK9 E2F1 ECD EPHX2 ERN1 EVL FERMT2 FTSJ1 GALE GATM HSPA1A ITPR3 JPT2 LHCGR MAP4K5
MAPK13 MIF MLEC NFIB NFKBIA NOTCH1 PNOC POLE2 PPP1R9A PRR15L PSMD10 RPS6KA1 SATB1 SHC1 SLC35F2 SMARCD2 SPDEF STK38 TACC2 TBC1D1 VPS72 WASHC3 ZNF821 ZNF83 ZSCAN16
ZZEF1
